Set: CPC010 PC3 6H-BRD-K53423944-10.0
Species: Homo sapiens
Database: Enrichr library LINCS L1000 Chem Pert
Set type: genes differentially expressed after treatment with a drug or compound
Resource: https://clue.io/

Up-regulated or higher (72):
ADCK2, APBA3, APMAP, APOA1, ASB4, ATOSB, ATP5MJ, AURKA, AVEN, C11orf71, CAPN9, CAPZA2, CAT, CCDC59, CCR1, CDC14B, CEP104, CHRNA3, CLCNKB, CNOT3, CNOT8, DLG1, DNAH6, EID1, ENPP1,
FAM234B, FN1, GOLGA1, GTF2E2, HEATR1, HLA-DRA, HLF, HLTF, HSPG2, HSPH1, IFI44L, IFT81, ITGA2, ITPK1, ITSN1, JAK1, KIF1B, KRT4, LEPR, LHCGR, LILRB3, LOC644450, LOX, MAP3K3, MELK,
MIS18A, MPIG6B, NOS2, NPAS1, NPR2, NR0B1, NR0B2, NR4A3, PHC1, PNLIPRP2, PPP2R5D, PRCP, PRKCI, RFX1, SHTN1, SPAG7, SRCAP, TAF4, TGFB2, TGM2, TMEM97, UBE2C

Down-regulated or lower (83):
ADAM23, ADSL, AMACR, AMDHD2, ARHGAP32, ARHGAP44, ARHGEF15, ASIC2, ATF6, BHLHE40, CA12, CAB39, CACYBP, CALM1, CASP3, CD200, CD47, CDC37, CHIC2, CHRNG, CHST2, CLCN4, CNTNAP2, COL4A3, CPT2,
CREB1, CRISP1, CROCC, CX3CR1, CYLC1, CYP4A11, DBI, DDX4, DEPDC5, DGKG, DHX9, DIAPH3, DIRAS3, DMAC2L, EGFR, EHD1, EYA2, FAM13A, FHL3, FKBP1A, G3BP1, GATA2, GK, GPATCH1, GRIN1,
GSK3A, H2AC8, HDGFL3, HFE, JMJD6, JPT2, KAT6A, KLHL21, LINC00574, MYO10, NENF, NPRL2, NUP62, PPP6C, PRG4, PSMA7, PSME2, PSPH, RBKS, RFX5, RGS5, RHOV, RXYLT1, SH3BP5, SPOCK3,
TCERG1, TFDP1, TMCO1, TRIB3, UBR5, VAV3, XPNPEP1, ZNF175
